GSE164874 5 V 12 PREDNISOLONE HUMAN
Homo sapiens, Enrichr library RummaGEO DrugPerturbations 2025

Study: GSE164874
Set type: genes differentially expressed after treatment with a drug or compound
Resource: https://rummageo.com/

Up-regulated or higher (1235):
A2M, AARS1, ABCA3, ABCD3, ACAA2, ACLY, ACTA2, ACTG1, ACTG2, ACTN1, ACVR1, ADAM12, ADAM23, ADAMTS12, ADAMTS18, ADAMTSL3, ADCK2, ADGRA1, ADGRG2, ADGRG6, ADGRL3, ADM2, ADRA2A, AEBP1, AFF2,
AFF3, AGTR1, AGTR2, AK4, AK5, AKAP12, ALCAM, ALDH18A1, ALDH1A1, ALDH1L2, ALDH2, ALPL, AMER2, AMIGO2, AMPH, ANAPC15, ANGPTL4, ANKFN1, ANKH, ANKRD44, ANO4, ANO6, ANOS1, ANPEP, ANTXR1,
ANXA1, ANXA2, ANXA5, AOC3, AOX1, AP2B1, AP2M1, AP3B1, AP3D1, APBB2, APCDD1, APLN, APLP1, APMAP, APOBEC3C, APOL2, ARCN1, ARF1, ARF3, ARFGAP3, ARHGAP20, ARHGAP28, ARHGAP9, ARHGEF37, ARL2BP,
ARL3, ARMC9, ARNT2, ARPC1A, ARPC2, ARRDC3, ARSL, ASCC3, ASH2L, ASPN, ASS1, ATCAY, ATF4, ATOX1, ATP5F1C, ATP6V0D1, ATRNL1, AVEN, B3GALT1, B4GALT1, BACE1, BACE2, BACH2, BARX2, BASP1,
BBOX1, BCAP31, BCAR3, BCL2L1, BEND6, BEX3, BFSP1, BGN, BICC1, BMAL2, BMP4, BNIP3, BNIP3L, BOC, BRMS1L, BZW2, C11orf24, C11orf87, C11orf98, C12orf75, C16orf89, C1orf198, C1orf226, C1QTNF1, C1QTNF2,
C1QTNF5, C4B_2, C6orf89, CA9, CADM1, CALD1, CALM3, CALN1, CALR, CALU, CAMK1D, CAP1, CAPN2, CAPN6, CAPNS1, CAPRIN1, CAPZB, CASP8, CAVIN1, CAVIN3, CCBE1, CCDC169-SOHLH2, CCDC80, CCDC85A, CCN2,
CCN3, CCN4, CCND1, CCND2, CCND3, CCNK, CCT5, CCT7, CD44, CD63, CD99, CD99L2, CDH11, CDH8, CDK11B, CDK2AP1, CDK2AP2, CDKN2B, CDO1, CDR2, CDR2L, CEBPB, CEMIP2, CEP112, CERS2,
CFDP1, CFH, CGNL1, CHD3, CHGB, CHMP4B, CHODL, CHRDL2, CHRM2, CHRM3, CHST10, CHSY3, CHURC1-FNTB, CKAP4, CKMT2, CLEC1A, CLMP, CLSTN1, CLTA, CLTB, CLTC, CLU, CMBL, CMTM8, CNDP2,
CNIH1, CNIH2, CNIH4, CNKSR3, CNN1, CNN2, CNN3, CNRIP1, CNTN1, CNTN2, CNTN3, CNTN4, CNTNAP1, CNTNAP2, COG3, COL11A1, COL11A2, COL12A1, COL14A1, COL1A1, COL1A2, COL4A1, COL5A2, COL8A1, COL8A2,
COLEC12, COPA, COPB2, COPG1, COPS6, COPZ1, COPZ2, CORIN, COTL1, CPA6, CPE, CPED1, CPM, CPT1A, CPXM2, CPZ, CRABP1, CREB3L1, CREB3L2, CREB3L4, CRELD2, CRMP1, CRTAP, CRYL1, CSF1,
CSRP1, CSRP2, CTHRC1, CTNNA2, CTNNAL1, CTNND2, CTSB, CTSC, CTSK, CTSL, CTSO, CTU2, CUEDC2, CXCL12, CYBRD1, CYP24A1, CYP26B1, CYP2U1, CYP4X1, CYTL1, DAAM2, DAB2, DACT1, DACT2, DAD1,
DAPK3, DCC, DCDC1, DCN, DDAH1, DDI2, DDOST, DDR2, DHCR24, DHFR2, DHX37, DHX9, DIAPH1, DIAPH2, DIP2C, DIPK1A, DIPK1C, DKK3, DLX5, DNAJA1, DNAJB1, DNAJB5, DNAJC1, DNAJC21, DNAJC3,
DNER, DNM3, DNPEP, DOCK1, DOCK11, DOCK5, DOK4, DOK5, DOK6, DPYSL2, DPYSL3, DRAP1, DRD4, DSC3, DSE, DSEL, DUSP10, DUSP2, DUSP3, DUSP4, DUSP6, DUSP9, DYNC1I1, DYNLL1, EBF2,
ECD, ECM2, ECRG4, EDIL3, EEF1B2, EEF2KMT, EFEMP1, EFHD1, EFNA3, EGFL7, EGFR, EHBP1, EI24, EIF2AK1, EIF3H, EIF4A1, EIF4E3, EIF4EBP3, EIF4H, ELAVL3, ELOB, ELOVL6, EMC4, EMC7, EMILIN2,
EML4, EMP1, ENO1, ENOX1, ENPP2, EOGT, EPB41L1, EPHA3, EPHA4, EPHA7, EPHX1, EPS8, EPSTI1, ERAP1, ERAP2, ERC2, ERG, ERG28, ERLIN1, ESYT2, ETFB, ETNK2, ETV1, ETV6, EXT1,
F13A1, F2R, FABP5, FABP7, FAM114A1, FAM171B, FAM229B, FAM32A, FAM89A, FAT4, FBLN2, FBLN5, FBN2, FBXL7, FBXO42, FDFT1, FDX1, FERMT2, FGD6, FGF11, FGF18, FGFR2, FHL2, FIBIN, FILIP1L,
FKBP1A, FKBP4, FKBP9, FLII, FLNA, FLNB, FLRT2, FLT1, FMN1, FMN2, FMO1, FMOD, FN1, FNBP1, FNDC1, FOSL2, FOXC1, FOXP1, FOXP4, FRMD6, FRRS1L, FRZB, FST, FSTL1, FTL,
FTSJ3, FUT3, FUT8, FZD8, GABARAPL1, GADD45B, GALNT11, GALNT15, GALNT18, GAP43, GAS2, GASK1B, GATA6, GBP1, GBP2, GCAT, GCHFR, GDF6, GDF7, GDI2, GET3, GFOD1, GFPT2, GHR, GJA1,
GJA5, GLB1, GLI3, GLIS1, GLIS3, GLT8D2, GLTP, GM2A, GMNN, GNAL, GNAO1, GNG4, GNPDA1, GOLGA8B, GOLM2, GORASP2, GOSR2, GPHN, GPR107, GPX3, GPX8, GRAMD2B, GREM1, GREM2, GREP1,
GRID1, GRIN3A, GSTM2, GSTM3, GXYLT2, H2BC12, H3C7, HAPLN1, HDLBP, HECW2, HEPH, HERPUD1, HEXB, HID1, HM13, HMCN1, HMOX2, HNRNPM, HOXB7, HOXB8, HOXB9, HOXC4, HOXC5, HOXC6, HOXC8,
HS1BP3, HSP90AA1, HSP90AB1, HSP90B1, HSPA5, HSPA8, HSPA9, HSPB7, HTR6, HTRA1, HYOU1, ICMT, ID1, ID3, IFI16, IFI35, IFITM2, IFITM3, IFNGR2, IFT22, IFT57, IGF1, IGFBP2, IGFBP4, IGFBP7,
IGSF10, IL13RA1, IL17D, IL1R1, IL21R, IL6ST, ILF2, ILK, INA, INHBA, INPP5F, IQGAP1, IQGAP2, ISM1, ITGA11, ITGA2, ITGAV, ITGB5, ITGBL1, ITIH3, ITM2A, ITM2C, ITSN1, JAKMIP2, JCAD,
JDP2, KCNA1, KCNE4, KCNH8, KCNJ6, KCNK2, KCNMA1, KCNS1, KCTD1, KCTD10, KCTD20, KCTD21, KCTD7, KCTD8, KDELR2, KDELR3, KIAA1671, KIF1C, KIF20A, KIF21A, KIF26B, KIF3B, KIF5C, KIRREL1, KIT,
KLF2, KLF9, KLHL4, KPNB1, KRT18, LAMA4, LAMB1, LAMP1, LAPTM4A, LAPTM4B, LASP1, LAYN, LDHA, LDLRAD4, LEFTY2, LEO1, LGALS1, LGALS3, LGI2, LGR6, LIMCH1, LIMK2, LINGO1, LIX1, LIX1L,
LMTK3, LONRF2, LOX, LPAR1, LPIN2, LRATD2, LRFN5, LRRC17, LRRC4, LRRC42, LRRC4B, LRRC59, LRRC7, LRRC8C, LRRN4CL, LRRTM3, LSAMP, LTBP1, LTBP3, LUM, LZTS1, MAB21L1, MAF, MAGEH1, MANBAL,
MANEAL, MANF, MAP1B, MAP1LC3B, MAP3K1, MAP3K3, MAPK1, MAPRE2, MARCKS, MARVELD1, MBTPS1, MCC, MCFD2, MCOLN1, MDGA2, MED27, MED29, MED8, MEIS1, MEOX2, MESD, MEST, METAP2, MFAP4, MGLL,
MGP, MICAL2, MICOS10-NBL1, MINDY4, MKX, MLEC, MMP13, MMP14, MMP2, MN1, MPDU1, MPPED2, MPZL1, MRGPRF, MRO, MRPL1, MRPS11, MSANTD3, MSN, MSRB3, MTFP1, MTHFD2, MXRA5, MYCBP2, MYH10,
MYH9, MYL12B, MYL6, MYL9, MYLK, MYMX, MYO1D, MYO1E, NALCN, NALF1, NALF2, NANS, NAP1L2, NBDY, NCKAP5, NCR3LG1, NDNF, NDRG3, NDUFC2-KCTD14, NDUFV2, NEDD8, NEDD9, NEFL, NEFM, NEGR1,
NEK6, NEO1, NEUROD4, NEXMIF, NFATC1, NFE2, NFIX, NHEJ1, NHS, NIBAN1, NLGN4X, NLRP2B, NMNAT2, NNMT, NOVA2, NPY1R, NR1I3, NRBF2, NRBP1, NREP, NRG1, NRP2, NSG2, NT5E, NTN1,
NTRK2, NUCB1, NUCB2, NUDT18, NUPR1, NUTF2, OCM2, ODAD2, OGN, OLFM1, OLFML1, OLFML2B, OLFML3, ORMDL3, OS9, OSBPL10, OSBPL11, OSMR, P2RX2, P4HA1, P4HA3, P4HB, PABIR1, PABPC1L2A, PACSIN2,
PAICS, PALM3, PAPPA, PAPSS2, PARP1, PARP4, PARP9, PARVA, PAX8, PBX3, PCDH17, PCDH7, PCDH9, PCOLCE, PCSK2, PCYT1A, PCYT2, PDE11A, PDE3A, PDE6D, PDGFRA, PDGFRL, PDIA3, PDIA4, PDIA5,
PDLIM2, PDPN, PDZD11, PDZRN4, PEA15, PEAK1, PEAR1, PECAM1, PFDN1, PFKP, PFN2, PGAM4, PGK1, PGM1, PGM2, PGRMC1, PHAX, PHF23, PHGDH, PHLDA2, PHLDB2, PI3, PID1, PIEZO2, PIK3AP1,
PIPOX, PITPNA, PITPNC1, PITRM1, PKIG, PKP2, PLAAT4, PLCB1, PLEKHA2, PLEKHD1, PLK1, PLOD2, PLOD3, PLP1, PLP2, PLPP1, PLPP3, PLPP4, PLPPR1, PLPPR2, PLS3, PLXDC2, PLXNC1, PNMA1, PNMA6A,
PNMA8A, POGLUT2, POLE3, POTEF, POU3F2, PPIB, PPIC, PPM1H, PPM1M, PPP1R11, PPP2R2B, PPP3CA, PRAF2, PRDM16, PRDM6, PRDX1, PRDX4, PRDX5, PREX2, PRICKLE1, PRKAR2A, PRKAR2B, PRKD2, PRKG2, PROS1,
PRPF19, PRR16, PRRX1, PRSS12, PRSS35, PSMA7, PSMC1, PSMC4, PSMC5, PSME3, PTGER2, PTGER3, PTGER4, PTGFRN, PTMS, PTN, PTPN14, PTPN9, PTPRU, PTTG1IP, PTX3, PXDC1, PXK, QPCT, RAB11FIP4,
RAB15, RAB30, RAB31, RAB34, RAB35, RAB36, RAB3B, RAB3C, RAB5C, RAB7A, RAB8A, RABEPK, RABL3, RAI14, RAMACL, RAMP2, RAP1B, RASA3, RASD1, RASGRP3, RASL11B, RASSF2, RASSF8, RBBP7, RBBP9,
RBM3, RBM47, RCAN1, RCBTB2, RCC1, REPS2, RERG, REXO2, RFLNA, RFLNB, RFPL4B, RFTN1, RGCC, RGS10, RGS3, RGS4, RGS5, RHOA, RHOB, RHOBTB1, RHOC, RHOD, RHOJ, RILPL2, RIOK2,
RNASE4, RNF135, RNF150, RNF175, RNF20, ROBO1, ROBO2, RORA, RPL10A, RPL30, RPL9, RPN1, RPRML, RPS6KA2, RRAGA, RRAGC, RRP36, RSL24D1, RSPO3, RSU1, RUNX1, RWDD1, S100A10, S100A11, S100A4,
S100A6, SAMD11, SAMD14, SAMD5, SART1, SCARA3, SCD, SCGB1D1, SCN2B, SCRG1, SCRN1, SCUBE2, SCUBE3, SDSL, SEC13, SEC23A, SEC23B, SEC24D, SEC31A, SEC61A1, SEC61B, SELENOM, SEMA5A, SEMA7A, SEPTIN2,
SEPTIN6, SERF2, SERPINF1, SERPINH1, SERTAD4, SERTM1, SESN2, SEZ6, SF3A1, SF3B4, SFRP1, SFRP2, SFRP4, SFXN3, SGCE, SGK1, SH3BGRL3, SH3BP5, SH3D19, SH3KBP1, SHF, SHISA3, SHISA5, SHROOM2, SIL1,
SIPA1L1, SLC16A9, SLC1A3, SLC1A4, SLC1A5, SLC25A21, SLC25A23, SLC2A3, SLC2A5, SLC31A1, SLC39A1, SLC39A7, SLC48A1, SLC7A8, SLFN5, SLIT3, SLITRK1, SLITRK3, SMAD6, SMARCA2, SMARCB1, SMIM14, SMIM44, SMIM7, SMOC2,
SMPDL3A, SMYD3, SNAI2, SNCAIP, SND1, SNRNP25, SNRPG, SNRPN, SNTB2, SNX2, SNX3, SNX6, SOAT2, SORBS3, SORCS3, SOSTDC1, SOX1, SOX5, SOX9, SP7, SPARC, SPINT2, SQOR, SQSTM1, SRBD1,
SRGN, SRP68, SRPRB, SSBP3, SSR2, SSR3, SSRP1, ST6GAL2, ST6GALNAC3, ST7L, ST8SIA1, STAC, STARD8, STAT3, STAU1, STING1, STIP1, STK10, STK17B, STK32A, STK32B, STMN2, STT3A, SULF1, SULF2,
SUPT6H, SURF4, SUSD5, SV2A, SYN2, SYNM, SYT12, SYT14, SYT6, SZRD1, TAC1, TAF5L, TAGLN, TALDO1, TAOK3, TBC1D8, TBC1D9, TCEAL6, TCF12, TEK, TENM2, TENM3, TENT5C, TERF2IP, TES,
TEX2, TFAP2A, TFG, TGFB1I1, TGFB2, TGFB3, TGFBI, TGFBR2, THBD, THBS1, THBS2, THSD7A, THY1, TIAM1, TIMP1, TIMP2, TIMP3, TINAGL1, TLCD3A, TM4SF1, TMBIM6, TMED10, TMED3, TMEFF2, TMEM119,
TMEM132B, TMEM200B, TMEM200C, TMEM214, TMEM26, TMEM268, TMEM38B, TMEM43, TMEM59, TMEM88, TMSB10, TNFRSF10D, TNFRSF11B, TNFRSF12A, TNFRSF19, TNFRSF1A, TNMD, TNS3, TOR1AIP1, TOX, TP53I3, TPGS2, TPM4, TPPP3, TPRG1L,
TPST1, TPT1, TRAFD1, TRHDE, TRIL, TRIM22, TRIP13, TRPS1, TRPV4, TSC22D1, TSC22D3, TSFM, TSHZ2, TSLIG3A, TSPAN18, TSPYL1, TSPYL4, TTC1, TWIST1, TXNDC12, TXNDC15, TXNDC5, UACA, UAP1, UBA7,
UBC, UBE2L3, UBE2Q1, UBR7, UBTF, UFD1, UGDH, UGT2A1, UNC5C, USH1C, UTP20, UXS1, VCAM1, VCL, VCP, VDAC1, VGLL4, VIM, VIPAS39, VLDLR, VOPP1, VPS72, VSTM4, WASHC2A, WASHC5,
WDFY1, WDR1, WIF1, WIPF1, WLS, WNT16, WNT2B, WNT5B, WT1, WWC3, WWP2, XBP1, XKR7, XRCC4, XRCC5, XRCC6, XYLT1, YARS1, YWHAQ, ZC3HAV1, ZCCHC7, ZDHHC15, ZDHHC9, ZIC1, ZIC2,
ZIC3, ZIC4, ZMAT4, ZNF185, ZNF385D, ZNF521, ZNF608, ZNF804A, ZNFX1, ZW10

Down-regulated or lower (1012):
AASS, ABCA10, ABCA7, ABCA8, ABCA9, ABCB11, ABCC5, ABCD4, ABCG2, ABHD18, ABI2, ABL2, ABLIM2, ACADL, ACAP1, ACCS, ACE2, ACHE, ACKR3, ACOT11, ACP6, ACTN2, ACVR2A, ACVR2B, ADAMTS1,
ADAMTS14, ADAMTS16, ADAMTS8, ADARB1, ADAT2, ADCY1, ADGRG5, AFAP1L1, AFDN, AGAP6, AGAP9, AGO2, AGO4, AIF1L, AK9, AKAP6, AKR1C1, AKR1C2, AKR1C8, ALPK3, ALS2, ALS2CL, AMPD1, ANAPC5, ANGPTL6,
ANK2, ANKHD1-EIF4EBP3, ANKRA2, ANKRD10, ANKRD13A, ANKZF1, ANTXR2, AP1G2, APAF1, APBB3, APH1B, APLP2, APOL5, APOL6, AQP4, ARGLU1, ARHGAP11B, ARHGAP32, ARHGAP4, ARHGAP9, ARHGEF6, ARID1B, ARK2C, ARL17B, ARL4A,
ARMCX4, ARPP21, ARVCF, ASB11, ASB18, ASB2, ASB4, ASRGL1, ATG16L2, ATP1A2, ATP1A4, ATP1B4, ATP2A2, ATP6V0A1, ATP7B, AURKC, AVIL, AZIN2, B4GALNT2, BAZ2A, BBS2, BCAS1, BCL11A, BCL2L2-PABPN1, BDH2,
BEGAIN, BEST3, BICDL2, BMF, BNIP5, BTBD16, BTBD9, BTRC, C10orf67, C10orf71, C11orf71, C12orf71, C12orf76, C15orf40, C2CD3, C2orf92, C3orf52, C4A, C4orf54, C5, C9orf72, CA3, CACHD1, CACNA1E, CACNA1S,
CACNA2D1, CACNA2D4, CALCOCO1, CALML6, CAMK2A, CAPN3, CAPRIN2, CARD14, CARD8, CARNS1, CASQ2, CASZ1, CATSPERG, CCDC136, CCDC14, CCDC141, CCDC17, CCDC57, CCDC88C, CCNL1, CCNL2, CD24, CD247, CD36, CD37,
CD40, CD8B2, CDC42SE1, CDH19, CDK18, CDK5RAP3, CEACAM19, CECR2, CEL, CELF1, CELF2, CENATAC, CERS6, CETP, CFAP20DC, CFI, CHD7, CHRFAM7A, CHRNA4, CHRNA9, CHRNB4, CHST1, CHSY1, CILP, CKM,
CLASP1, CLCN4, CLCN5, CLEC7A, CLIP4, CLK4, CLMN, CLTCL1, CMKLR1, CMTM4, CNGA3, CNTRL, COBL, COBLL1, COL13A1, COL15A1, COL20A1, COL27A1, COL2A1, COL4A3, COL4A6, COL5A3, COL6A3, COL6A6, COL7A1,
COLEC11, COLGALT2, CRAMP1, CREB5, CREBZF, CRIPTO, CRTAC1, CRYAB, CSAD, CSMD1, CSMD2, CSRP3, CTAGE6, CTDSPL, CTPS2, CYP27C1, CYP2J2, CYP2R1, CYP4V2, DAAM1, DACH1, DAPK2, DAZL, DCAF16, DCAF8,
DCDC2B, DDX11, DDX17, DDX39B, DDX5, DENND3, DEPP1, DEPTOR, DGCR8, DIDO1, DIP2A, DLC1, DNAH17, DNAJB13, DNMT3A, DNMT3B, DNMT3L, DOC2B, DOCK6, DOK3, DPYSL5, DRP2, DSPP, DTNA, DTX4,
DYRK1A, DYRK2, E2F8, ECHDC2, EDN3, EGF, EGFL8, EIF4EBP2, ELOVL2, EMC1, EMC10, EMCN, EML6, EMP2, ENAH, ENDOD1, ENOSF1, ENOX2, ENPP4, ENTREP1, EPB41L3, EPB41L5, EPG5, EPHA6, ERBB3,
ERC2, ESRP1, ESRRG, ESYT3, EXD3, EXOG, EXOSC6, EXOSC8, EYA1, EZH1, EZR, F8, FADS6, FAM107A, FAM110D, FAM227B, FAM234B, FAT1, FBXO15, FBXO48, FBXW7, FCRL5, FERMT1, FGF1, FGF10,
FGF6, FLRT3, FLVCR2, FMNL3, FNDC5, FOXD3, FOXN4, FOXRED1, FREM1, FREM2, FRMD3, FRRS1, FRY, FSD2, FSTL4, FUBP1, FXYD3, FYCO1, FYN, FZD10, FZD7, FZR1, GABBR1, GABRB2, GABRE,
GABRR1, GADL1, GAL3ST1, GALNT14, GALR1, GARIN1A, GCH1, GFAP, GIGYF1, GIT2, GLCE, GOLGA6L10, GOLGA6L9, GOLGA8A, GOLGA8B, GOLGA8N, GPAT3, GPBP1L1, GPR173, GPR37, GPRC5A, GPRIN3, GRAMD1B, GRAPL, GREB1,
GRHL2, GRIK5, GRIP2, GRK3, GSDMB, GSE1, GSG1, GSG1L, GUCY1A1, GUCY1B1, HAS2, HECTD4, HEMK1, HEY1, HEY2, HHIP, HIF3A, HIVEP2, HMBOX1, HNRNPH1, HOMER2, HOOK1, HOXA10, HOXA11, HOXA9,
HOXB3, HOXC10, HOXC11, HPS4, HPSE2, HRC, HSFX4, HSPB3, HTR4, ICOSLG, IFIT1, IFT27, IGDCC4, IGF2R, IGFBP3, IGSF22, IL18BP, IL1RAPL2, IL3RA, ING5, INPP4B, INTS3, INTS6L, IRX3, ISL2,
ITGA6, ITGA8, ITGB3, ITGB6, ITIH2, ITIH5, ITM2B, ITPRID2, ITPRIPL1, JAM2, JARID2, JPH1, KATNBL1, KBTBD11, KCNA10, KCNC4, KCNJ12, KCNN2, KCNS3, KDELR2, KDM1A, KDM5D, KHDC4, KHNYN, KIAA0319L,
KIAA1549L, KIF13B, KIF1B, KIF24, KIF27, KIRREL2, KLC1, KLF5, KLHDC4, KLHDC8A, KLHL13, KLHL14, KLHL31, KLHL41, KLRD1, KNDC1, KRABD2, KRIT1, KY, L3MBTL1, LAD1, LAMA2, LARP4B, LBX1, LCN12,
LCNL1, LDB3, LENG8, LGI1, LHX4, LIPG, LITAF, LMO7, LMOD2, LMOD3, LRCH1, LRIG1, LRIG2, LRRC39, LRRFIP1, LRRFIP2, LRRK1, LRRTM4, LRTM1, LTA4H, LUC7L, LUC7L3, LY6G5B, LYPD1, LYSMD4,
MAGI3, MAMDC2, MAMLD1, MAN2C1, MAP3K7CL, MAP4K1, MAPK15, MAPK4, MAPKAPK5, MARCHF6, MASP2, MAST4, MAT2A, MATN2, MCF2L, MCOLN3, MDM4, MEF2A, MEOX1, METAP1D, METTL17, MFSD8, MICAL3, MIOX, MLLT11,
MMP7, MPV17L, MRC1, MRNIP, MROH7, MRPS25, MRPS5, MSH5, MSL1, MSTN, MTCL1, MTERF2, MTMR1, MTMR4, MTR, MTSS1, MTTP, MTURN, MUC20, MUC6, MX2, MYBPC1, MYF6, MYH14, MYH2,
MYH3, MYH8, MYLK2, MYO10, MYO15B, MYO16, MYO18A, MYO18B, MYO19, MYOF, MYOZ2, MYPN, MZF1, NAA40, NABP1, NANOS1, NAV2, NAV3, NBEAL2, NBPF10, NBPF11, NBPF12, NBPF15, NBPF8, NCAM1,
NCBP3, NCOA1, NDRG2, NDUFAF7, NEB, NECTIN1, NEDD4L, NEIL1, NELL2, NEMP1, NEURL1B, NFATC2IP, NGFR, NHLRC3, NHSL1, NINL, NIT2, NKAIN2, NKAIN4, NLRP4, NOD2, NPAS1, NPEPPS, NPHS1, NPIPA9,
NPIPB13, NPIPB2, NPIPB3, NPIPB4, NPIPB5, NPIPB7, NPNT, NPTX2, NR1H3, NR2C1, NR2C2, NR2E3, NR3C2, NRARP, NRCAM, NRDE2, NRK, NSD2, NTM, NUP210, OAS1, OBSCN, OCLN, OGT, OLFML2A,
ONECUT2, OPCML, OPN3, OR2H2, OR5AS1, ORC6, OXTR, PAAF1, PABIR2, PABPC1L, PAFAH2, PAG1, PALD1, PALM2AKAP2, PAMR1, PAN3, PAPLN, PARD6B, PARP6, PAX2, PAX3, PAX7, PAXBP1, PCDH15, PCDHB1,
PCGF3, PCMTD2, PCNX4, PCSK6, PDE1B, PDE1C, PDE4D, PDE4DIP, PDPR, PEG10, PEG3, PGA4, PGA5, PGGHG, PHC1, PHF7, PHF8, PHYKPL, PIF1, PIGG, PIK3R1, PILRB, PKHD1, PKIA, PLAGL1,
PLBD1, PLCB4, PLCG1, PLCH2, PLCL2, PLEKHG2, PLEKHH1, PLG, PLGLB1, PLK2, PLS1, PLXDC1, PLXNA2, PM20D2, PMAIP1, PMPCB, PNISR, POGZ, POLA2, POLG2, PON2, POPDC3, POTEB3, POTEE, POTEI,
POU2F1, POU3F3, POU6F2, PPARA, PPARGC1A, PPARGC1B, PPFIA4, PPFIBP2, PPM1E, PPP1R12B, PPP1R3B, PPP1R3C, PPP1R9A, PRDM10, PRDM8, PRICKLE2, PRKAG3, PRKCB, PRKCQ, PRKCSH, PRKX, PROSER1, PROX1, PROX2, PRR32,
PRTG, PRXL2A, PSEN2, PTGR3, PTPN21, PTPRD, PTPRK, PYGL, QTGAL, RASAL2, RASSF3, RBFOX1, RBFOX2, RBM20, RBM24, RBM33, RBM5, RBPMS, RCOR1, REEP1, RELL1, RGS2, RIMKLB, RIPOR2, RMND5A,
RMND5B, RNF141, RNF144B, RNF146, RNF207, RNPC3, RPAIN, RREB1, RSAD1, RSKR, RSPO1, RSRP1, RTL1, RTN4, RTTN, RYR1, RYR2, S1PR3, SATB1, SCIN, SCML4, SCN3A, SCN4A, SCN7A, SCN9A,
SDK2, SEC31B, SECISBP2, SEMA3G, SEMA6A, SEMA6D, SEPTIN4, SERPINB12, SERPINE2, SETD4, SETD5, SETD6, SETD7, SH3BGRL, SH3YL1, SHISA2, SHISAL1, SIAH3, SIM2, SINHCAF, SIPA1L2, SLC12A6, SLC13A4, SLC15A2, SLC15A3,
SLC15A4, SLC22A31, SLC22A5, SLC24A4, SLC25A16, SLC25A2, SLC25A37, SLC2A11, SLC30A8, SLC35F2, SLC47A1, SLC4A4, SLC5A1, SLC6A17, SLC6A19, SLC9A7, SLCO3A1, SLITRK5, SLN, SLTM, SMAD3, SMOC1, SMPX, SMTNL1, SMTNL2,
SMYD1, SNX32, SOCS4, SORBS2, SORCS1, SOX11, SOX13, SOX6, SP8, SPAG6, SPARCL1, SPDYE2, SPEF2, SPEG, SPG7, SPIDR, SPON1, SPRY4, SPTB, SPTBN1, SRGAP2, SRGAP2B, SRL, SRMS, SRPX2,
SRSF12, SRSF5, SSH2, SSTR2, ST6GAL1, ST8SIA2, STARD13, STARD9, STAT5B, STBD1, STEAP2, STK26, STK36, STOX1, STOX2, STRA6, STUM, STX11, STX16, SUGP2, SULT1C4, SULT4A1, SUN1, SVIL, SYK,
SYNE3, SYNPO2, SYT7, SYTL2, TACC1, TACC2, TACR3, TANC1, TARBP1, TBC1D10C, TBC1D3L, TBC1D4, TBX15, TBX3, TCAF1, TCAF2, TCEA3, TDO2, TDRP, TEAD1, TECRL, TEX14, TEX35, TFPI, TFPI2,
TIA1, TIMELESS, TIRAP, TLR5, TM6SF1, TMC6, TMC8, TMCC1, TMEM131, TMEM131L, TMEM161B, TMEM182, TMEM238L, TMEM255A, TMEM40, TMEM63A, TMEM91, TMOD1, TNFAIP2, TNFAIP3, TNFRSF1B, TNFRSF21, TNFSF4, TNIK, TNNT2,
TP63, TPCN2, TPD52L1, TRAF5, TRAF6, TRAK1, TRIM45, TRIM54, TRIM55, TRIM56, TRIM63, TRIM66, TRIM71, TRIM73, TRIO, TRMT44, TRMT9B, TRPC6, TSC1, TSC22D2, TSEN2, TSHZ3, TSPAN7, TSSK4, TTC14,
TTC32, TTLL3, TUBD1, TUT4, TXLNB, TXNIP, UBAP1L, UBE2E3, UBE3D, UBR4, UCN3, UCP3, USP28, USP43, USP48, USP49, USP54, USP6, USP9Y, UVSSA, VAMP1, VEGFA, VGLL2, VN1R5, VWA2,
VWDE, WDR27, WDR44, WDR59, WDSUB1, WIPF3, WSB1, WSCD1, YPEL1, ZAP70, ZBTB39, ZBTB40, ZBTB48, ZBTB8B, ZCCHC4, ZFP36L2, ZGLP1, ZKSCAN1, ZNF154, ZNF195, ZNF211, ZNF251, ZNF26, ZNF266, ZNF274,
ZNF276, ZNF280B, ZNF331, ZNF337, ZNF367, ZNF394, ZNF397, ZNF419, ZNF445, ZNF449, ZNF471, ZNF514, ZNF516, ZNF528, ZNF536, ZNF544, ZNF555, ZNF558, ZNF559-ZNF177, ZNF577, ZNF586, ZNF589, ZNF594, ZNF600, ZNF692,
ZNF70, ZNF700, ZNF704, ZNF75D, ZNF789, ZNF793, ZNF831, ZNF891, ZNF90, ZNRF2, ZSCAN23, ZSCAN30
